Organism: Homo sapiens
Source: Harmonizome dataset Tahoe Therapeutics Tahoe 100M Perturbation Atlas
Set type: drug perturbation
Association: gene-drug perturbation associations by differential expression of gene following drug perturbation
Measurement: gene expression by RNA-seq

Increased expression (100):
- LMO7 (LIM domain 7)
- PDLIM5 (PDZ and LIM domain 5)
- PALM2AKAP2 (PALM2 and AKAP2 fusion)
- MYH9 (myosin heavy chain 9)
- AHNAK (AHNAK nucleoprotein)
- FLNB (filamin B)
- MBNL1 (muscleblind like splicing regulator 1)
- APLP2 (amyloid beta precursor like protein 2)
- MACF1 (microtubule actin crosslinking factor 1)
- DST (dystonin)
- POTEF (POTE ankyrin domain family member F)
- HERC4 (HECT and RLD domain containing E3 ubiquitin protein ligase 4)
- AMOTL1 (angiomotin like 1)
- RASAL2 (RAS protein activator like 2)
- ASPH (aspartate beta-hydroxylase)
- DOCK5 (dedicator of cytokinesis 5)
- FN1 (fibronectin 1)
- EFNA5 (ephrin A5)
- FOXO1 (forkhead box O1)
- NFATC2 (nuclear factor of activated T cells 2)
- PICALM (phosphatidylinositol binding clathrin assembly protein)
- ENO1 (enolase 1)
- ITGA6 (integrin subunit alpha 6)
- BCAR3 (BCAR3 adaptor protein, NSP family member)
- MSN (moesin)
- DOK5 (docking protein 5)
- TXNIP (thioredoxin interacting protein)
- TBC1D8 (TBC1 domain family member 8)
- HSPA8 (heat shock protein family A (Hsp70) member 8)
- LAMC1 (laminin subunit gamma 1)
- MTSS1 (MTSS I-BAR domain containing 1)
- KLF5 (KLF transcription factor 5)
- PPP1R15A (protein phosphatase 1 regulatory subunit 15A)
- MCL1 (MCL1 apoptosis regulator, BCL2 family member)
- HIVEP2 (HIVEP zinc finger 2)
- NRG1 (neuregulin 1)
- PDE4D (phosphodiesterase 4D)
- PLEC (plectin)
- SULF2 (sulfatase 2)
- ITGA3 (integrin subunit alpha 3)
- ARHGAP29 (Rho GTPase activating protein 29)
- RPL3 (ribosomal protein L3)
- RERE (arginine-glutamic acid dipeptide repeats)
- AHNAK2 (AHNAK nucleoprotein 2)
- DUSP4 (dual specificity phosphatase 4)
- MPRIP (myosin phosphatase Rho interacting protein)
- DDAH1 (dimethylarginine dimethylaminohydrolase 1)
- APP (amyloid beta precursor protein)
- RAI14 (retinoic acid induced 14)
- VCL (vinculin)
- CAPRIN2 (caprin family member 2)
- HMGA2 (high mobility group AT-hook 2)
- AOPEP (aminopeptidase O (putative))
- EIF4G2 (eukaryotic translation initiation factor 4 gamma 2)
- RIN2 (Ras and Rab interactor 2)
- FAM107B (family with sequence similarity 107 member B)
- SEPTIN9 (septin 9)
- FOXP1 (forkhead box P1)
- ITPRID2 (ITPR interacting domain containing 2)
- IFI44L (interferon induced protein 44 like)
- DOCK4 (dedicator of cytokinesis 4)
- FAT1 (FAT atypical cadherin 1)
- NAB1 (NGFI-A binding protein 1)
- CMIP (c-Maf inducing protein)
- SULF1 (sulfatase 1)
- SIK3 (SIK family kinase 3)
- JAG1 (jagged canonical Notch ligand 1)
- ZEB1 (zinc finger E-box binding homeobox 1)
- ATP2B4 (ATPase plasma membrane Ca2+ transporting 4)
- UTRN (utrophin)
- SVIL (supervillin)
- LUZP1 (leucine zipper protein 1)
- ACTN1 (actinin alpha 1)
- NRIP1 (nuclear receptor interacting protein 1)
- SMAD3 (SMAD family member 3)
- LRRFIP1 (LRR binding FLII interacting protein 1)
- ITGA2 (integrin subunit alpha 2)
- RNF217 (ring finger protein 217)
- MICAL2 (microtubule associated monooxygenase, calponin and LIM domain containing 2)
- ARHGAP21 (Rho GTPase activating protein 21)
- PLXNA2 (plexin A2)
- KIAA0040 (KIAA0040)
- PCDH1 (protocadherin 1)
- VEGFC (vascular endothelial growth factor C)
- PLPP6 (phospholipid phosphatase 6)
- EIF2AK2 (eukaryotic translation initiation factor 2 alpha kinase 2)
- DOCK9 (dedicator of cytokinesis 9)
- HIVEP1 (HIVEP zinc finger 1)
- SLTM (SAFB like transcription modulator)
- ITGB4 (integrin subunit beta 4)
- KIAA1671 (KIAA1671)
- ANO6 (anoctamin 6)
- SRRM2 (serine/arginine repetitive matrix 2)
- ECE1 (endothelin converting enzyme 1)
- ST3GAL6 (ST3 beta-galactoside alpha-2,3-sialyltransferase 6)
- FTH1 (ferritin heavy chain 1)
- EHBP1L1 (EH domain binding protein 1 like 1)
- NEK7 (NIMA related kinase 7)
- INTS6 (integrator complex subunit 6)
- PLS3 (plastin 3)

Decreased expression (100):
- GAPDH (glyceraldehyde-3-phosphate dehydrogenase)
- PTMA (prothymosin alpha)
- HSP90B1 (heat shock protein 90 beta family member 1)
- NDRG1 (N-myc downstream regulated 1)
- RPS21 (ribosomal protein S21)
- RPS6 (ribosomal protein S6)
- TIMP3 (TIMP metallopeptidase inhibitor 3)
- TPT1 (tumor protein, translationally-controlled 1)
- MEF2A (myocyte enhancer factor 2A)
- TMSB10 (thymosin beta 10)
- CLU (clusterin)
- HSPA5 (heat shock protein family A (Hsp70) member 5)
- S100A10 (S100 calcium binding protein A10)
- H1-0 (H1.0 linker histone)
- NAMPT (nicotinamide phosphoribosyltransferase)
- RPS8 (ribosomal protein S8)
- ERO1A (endoplasmic reticulum oxidoreductase 1 alpha)
- GOLGA4 (golgin A4)
- RPS24 (ribosomal protein S24)
- STC1 (stanniocalcin 1)
- EMP1 (epithelial membrane protein 1)
- RICTOR (RPTOR independent companion of MTOR complex 2)
- TRIO (trio Rho guanine nucleotide exchange factor)
- RPLP1 (ribosomal protein lateral stalk subunit P1)
- RPS13 (ribosomal protein S13)
- RPL11 (ribosomal protein L11)
- RPS25 (ribosomal protein S25)
- RPL35A (ribosomal protein L35a)
- RPLP2 (ribosomal protein lateral stalk subunit P2)
- HLA-B (major histocompatibility complex, class I, B)
- RBM39 (RNA binding motif protein 39)
- PGK1 (phosphoglycerate kinase 1)
- RPS19 (ribosomal protein S19)
- IFITM3 (interferon induced transmembrane protein 3)
- CD55 (CD55 molecule (Cromer blood group))
- KDM3A (lysine demethylase 3A)
- GNAS (GNAS complex locus)
- ARFGEF2 (ARF guanine nucleotide exchange factor 2)
- FTL (ferritin light chain)
- NUCKS1 (nuclear casein kinase and cyclin dependent kinase substrate 1)
- RPL8 (ribosomal protein L8)
- YWHAB (tyrosine 3-monooxygenase/tryptophan 5-monooxygenase activation protein beta)
- RLF (RLF zinc finger)
- IRF2BP2 (interferon regulatory factor 2 binding protein 2)
- CAV1 (caveolin 1)
- LMNA (lamin A/C)
- MT2A (metallothionein 2A)
- CANX (calnexin)
- TMSB4X (thymosin beta 4 X-linked)
- SH3BGRL3 (SH3 domain binding glutamate rich protein like 3)
- S100A6 (S100 calcium binding protein A6)
- DSTN (destrin, actin depolymerizing factor)
- MORF4L2 (mortality factor 4 like 2)
- SPAG9 (sperm associated antigen 9)
- RBPJ (recombination signal binding protein for immunoglobulin kappa J region)
- ARL6IP1 (ARL6 interacting reticulophagy regulator 1)
- RPS23 (ribosomal protein S23)
- PDIA3 (protein disulfide isomerase family A member 3)
- ANKRD11 (ankyrin repeat domain 11)
- MARCKS (myristoylated alanine rich protein kinase C substrate)
- S100A2 (S100 calcium binding protein A2)
- B2M (beta-2-microglobulin)
- RPL12 (ribosomal protein L12)
- MARCHF6 (membrane associated ring-CH-type finger 6)
- RPL31 (ribosomal protein L31)
- YBX3 (Y-box binding protein 3)
- NPEPPS (aminopeptidase puromycin sensitive)
- WSB1 (WD repeat and SOCS box containing 1)
- HM13 (histocompatibility minor 13)
- ARID4B (AT-rich interaction domain 4B)
- COX4I1 (cytochrome c oxidase subunit 4I1)
- RPL19 (ribosomal protein L19)
- RPL27A (ribosomal protein L27a)
- RPL32 (ribosomal protein L32)
- RPS27A (ribosomal protein S27a)
- PTP4A2 (protein tyrosine phosphatase 4A2)
- LGR4 (leucine rich repeat containing G protein-coupled receptor 4)
- PPDPF (pancreatic progenitor cell differentiation and proliferation factor)
- RPS29 (ribosomal protein S29)
- SERPINE1 (serpin family E member 1)
- ANLN (anillin, actin binding protein)
- RPL35 (ribosomal protein L35)
- RPL34 (ribosomal protein L34)
- CD99 (CD99 molecule (Xg blood group))
- RPL28 (ribosomal protein L28)
- PDK3 (pyruvate dehydrogenase kinase 3)
- VDAC1 (voltage dependent anion channel 1)
- MDK (midkine)
- S100A9 (S100 calcium binding protein A9)
- ARPC2 (actin related protein 2/3 complex subunit 2)
- LGALS1 (galectin 1)
- UBE2V1 (ubiquitin conjugating enzyme E2 V1)
- ACBD3 (acyl-CoA binding domain containing 3)
- OGA (O-GlcNAcase)
- IGFBP4 (insulin like growth factor binding protein 4)
- RPL37A (ribosomal protein L37a)
- FSCN1 (fascin actin-bundling protein 1)
- RPL37 (ribosomal protein L37)
- IER3 (immediate early response 3)
- KDM5B (lysine demethylase 5B)

Gene list: ETC-206_Hs 766T
ETC-206 perturbation in Hs 766T cell line (Tahoe Therapeutics)
